Perturbed factor: AR (DataSet_03_009)
Species: Homo sapiens
Database: KnockTF
Method: differential expression after knockdown or knockout of a transcription factor or cofactor; direction is not given

Most changed genes, in the source's order (500):
CAMK2N1, DDC, HMGCS2, SELENBP1, TMPRSS2, OPRK1, KLK4, LRRC31, NKX3-1, RBP5, GALNT18, KCNN2, MYNN, SLC45A3, ACKR3, COL5A2, GUSBP2, BCHE, ATP1B1, UGT2B15, ENDOD1, KLK3, IRX3, ACTRT3, TARP,
RHOU, STK39, ELOVL5, AZGP1, GBP2, GUSBP15, ATAD2, YARS2, TNFRSF12A, ZBTB43, PLA2G2A, ZBTB16, PTPRM, ST6GALNAC1, MAOA, IGFBP3, ACP3, TWIST1, PLPP1, REG4, EAF2, FAM174B, NCOA7, ADRB2, FGFRL1,
CBLN2, LOC338758, UGT2B28, STK3, ARHGEF2, HOXC13, H2BC11, MT1F, HACL1, TMEM51, COBLL1, MAFB, KCNU1, SEMA6A, PDXP, GINS2, HOMER2, RDX, GRB10, GALK1, HERC3, UGT2B10, TM7SF2, SERPINI1, ALDH1A3,
EPDR1, EFHC2, MAST4, HPGD, ELOVL7, MPC2, UAP1, MDC1, POLQ, ARG2, SPDL1, FSTL1, TSPAN5, PLPP6, INSIG2, RABL3, LAPTM4B, MFSD6, GDF15, CENPN, PPFIBP2, MYCBP2, SSBP2, FTH1, CDC20,
GADD45G, PRKAA1, TXNIP, SLC5A6, KLK2, GPR160, BTG2, RALB, TRIM48, FKBP5, MALL, SF3A3, VGF, SPIN1, HEATR1, FAM120A, MT1G, COLEC12, TACC1, MTMR9, NUPR1, EIF4G3, PMEPA1, TMSB4X, LHFPL2,
RLN1, ADAM7, RAMP1, SIPA1L2, UGT2B11, LMNB1, GCG, ELF3, ELL2, ZW10, FHDC1, COPS4, ROGDI, PDIA5, SLC41A1, SMYD3, SLC33A1, MYO1B, ACAD10, GORASP2, PCMT1, MFGE8, GNRH1, GARS1, VRK1,
ELAPOR1, MST1, AUTS2, MATN2, PRKD1, PITPNM1, PTPRR, HIBADH, MT2A, RGL1, TRPM8, OAZ1, TFPI, ARL6IP5, SASH1, LDOC1, LOC347376, HOOK1, HOXC9, DSCC1, BBS4, TUBA3D, TRIM45, GSTK1, ID3,
BCYRN1, HEBP2, ZNF350, EFNA5, LRRN1, EHF, INTS10, FKBP11, TSPAN31, ENO2, RPS8, ACTR3, CLGN, ADA, ZDHHC14, UCHL5, HSP90B1, ENPP5, GLG1, CCNA2, RAB7A, IRF1, SOX8, GRHL2, NFIX,
SSR1, RPL7, NEDD4L, SPDEF, FECH, NANS, SRPRA, CDKN3, AURKA, ZMIZ1, PIK3CB, CHEK1, ACSL3, HIRIP3, RPL35, LEF1, TMEM14A, PRR15L, DDIT4, BBX, SEMA3C, ABHD5, RPAP2, ZNF148, SLITRK3,
KPNB1, MYRIP, CUEDC1, CYP11A1, NMNAT1, UBLCP1, PGC, AMFR, NUP188, PPM1F, STT3A, TMEFF2, CD2AP, GHR, SLC29A2, HSDL2, PRMT6, IL1RN, LAMC1, JPH1, RNF187, LIMCH1, CHMP2A, ZNF721, PARP2,
HSPB8, CCDC14, YAP1, MANBA, INPP4B, UBA7, LCP1, ALDH18A1, RAB3B, KIF20A, ADPGK, PDIA3P1, CXXC5, ST6GALNAC6, TLE1, GINS3, PRUNE2, API5, FOLH1, HERC5, VGLL4, AKR1C3, CENPK, NCAPD3, PLEKHB1,
PAN3, ADM2, ASAP2, CRKL, KLHDC2, HLA-A, CELSR2, LHPP, POLR2D, RAD54L, NRP1, CDKN1A, PIGH, PRIMPOL, ZBTB40, VPS52, ATG7, CYB5D1, DHCR24, SMAD9, MCTS1, THRSP, SLC16A10, PIGX, ZSWIM6,
DUSP1, LYAR, STXBP5L, OPTN, SACK1D, NPIPA1, EFNB3, CMBL, TAX1BP1, LRIG1, ATG2A, SLC39A10, MAT2A, MALT1, BOP1, TJP3, SORD, ZNF420, MRPS16, CDCA3, LEPROT, CRTC3, EXOSC10, SALL2, BAMBI,
PRKCH, GTF2H2B, BCKDHA, PUSL1, CTSH, TANC1, CCNH, TMEM59, TRIM51, PRIM1, ATOH8, KIF2C, PPP2R2A, XPO5, TMEM219, YIPF3, TM2D2, PRDX6, TUBG2, GPR137, TMEM184A, BTG1, CDCA5, UCK2, SLC27A2,
ZDHHC5, TMEM205, RABGAP1, MAPKAPK3, METAP1, ZNF277, RNY4, VCY1B, EEF1AKMT1, TFF3, PAWR, SGPL1, IFNGR2, RAB40B, NUP85, DNAJC12, DCTN5, CROT, CKS1B, EME1, PRSS8, TRIM25, FAM234B, LYN, PHYH,
ABHD16A, TMEM41B, MMAA, NDUFC1, APH1B, MAPK6, PDIA4, TMEM109, STARD3NL, NAPRT, DUS1L, AR, NCAM2, RASSF3, ZBBX, HBEGF, MIX23, CWC15, STMN3, MBOAT7, CDS1, F2RL1, CEP55, STRBP, GNMT,
ST13, ASRGL1, NUP210, ASF1B, TM4SF1, NEK6, RAI14, RNF130, ASNS, GRAMD1C, XPO7, FBXO2, PSMD8, DEPDC1B, MYL6B, P3H2, RUNDC3A, NDUFS1, SMPDL3A, ALDH1B1, HMGCR, RAB29, PABPN1, EMD, DCP1A,
LDLR, PGM3, RAB17, CRIPT, APOD, UBE2O, CKAP4, CSMD1, MAPK13, KIF4A, CMTM8, DDX27, PCED1B, PIGT, AARSD1, SUV39H1, POLR3A, SC5D, POMZP3, DBI, SARS1, MCCC1, DHRS7, CNPY2, HK2,
SND1, SLC25A37, AADAT, TSPYL4, ACTR2, SLC22A23, ZNF425, IER3IP1, GLTP, IFI27L1, TUBD1, DLX3, DPYSL2, DLGAP5, COG6, ABCC4, SLC7A5, FAM43A, MCM3, SENP2, ADH1A, PDXDC1, MPHOSPH9, ANXA9, MAGOH,
KRT80, FAT1, SLC12A2, HES6, TIMP2, ZNF30, ISG20, TMED4, RAB32, CLCN7, PDK3, SLC35F5, MLLT6, OSBPL8, INPP5J, MAN2B2, SLC39A6, PCMTD1, MTHFS, CDK2, NUSAP1, TRIM52, GARNL3, APPL1, RAB11FIP3
